# LJP006 PC3 24H-CGP-60474-1.11

Organism: Homo sapiens
Source: Enrichr library LINCS L1000 Chem Pert
Set type: genes differentially expressed after treatment with a drug or compound
Resource: https://clue.io/

Up-regulated or higher (137):
SPARCL1 GRB14 CLIC2 GULP1 SCGB1A1 ITM2A SYNGR3 LCN2 EDNRA KCNJ2 RRAGD CLU CILP SPP1 IGFBP2 COL1A1 COXFA4L2 ALDH1A1 LYN ADA2 LAMP3 GSTA1 MEOX2 SSBP2 EFEMP1
HLA-DQA1 RGS5 CD38 DIO1 EIF5A NIBAN1 EGFL6 UCHL1 MDH2 CD36 TMT1A CTBS SCNN1A MAGEA3 SCG5 FGFR1 HLA-DMA FOXF1 CCL8 ALDH1A3 QPCT AQP1 H1-2 COPZ2 EPAS1
SCPEP1 FOSB ENPP2 IL1R1 ALDH2 AOC3 FRY TMEM176A AKR1C1 RBKS EGR1 CCL20 NTS GNAI1 PDGFRL TUSC3 PLAGL1 F13A1 MDFIC TSPAN7 TDO2 CES1 CYBA CPE ANGPT1
FUCA1 NID2 RBP1 WFDC2 PLVAP CFH HGF NOTCH3 COL5A2 NR4A2 SERPINF1 ADH1B SELENBP1 CD59 RHOQ FRZB COL18A1 SELENOP CAPN1 VWF PHACTR2 TPGS2 TIMP3 C4BPA PECAM1
CCL19 LAMP1 FKBP1B GCLC FMO2 GUCY1A1 GPX3 AKR1C2 COL14A1 SFRP1 LITAF ATP6V1D NFAT5 FGFR3 PLD3 EPHX1 ACKR3 FOLR1 MAGEA6 IDO1 TBX2 CADM1 THY1 SLC1A4 SERPINA3
CDH6 PCOLCE IGF1 GSTM3 FGF13 CNOT4 LRRC17 CTSS DSE BSCL2 SFRP4 MAN1A1

Down-regulated or lower (66):
- APEX1 (apurinic/apyrimidinic endodeoxyribonuclease 1)
- BTG1 (BTG anti-proliferation factor 1)
- CANT1 (calcium activated nucleotidase 1)
- CCNB1 (cyclin B1)
- CCNG2 (cyclin G2)
- CD58 (CD58 molecule)
- CDC25A (cell division cycle 25A)
- CDC25B (cell division cycle 25B)
- CDC42EP4 (CDC42 effector protein 4)
- CDCA4 (cell division cycle associated 4)
- CEACAM1 (CEA cell adhesion molecule 1)
- CRK (CRK proto-oncogene, adaptor protein)
- CTBP2 (C-terminal binding protein 2)
- DKK1 (dickkopf Wnt signaling pathway inhibitor 1)
- DNAJB1 (DnaJ heat shock protein family (Hsp40) member B1)
- DUSP6 (dual specificity phosphatase 6)
- ENC1 (ectodermal-neural cortex 1)
- FEZ2 (fasciculation and elongation protein zeta 2)
- FN1 (fibronectin 1)
- HMGCS1 (3-hydroxy-3-methylglutaryl-CoA synthase 1)
- HNRNPA1 (heterogeneous nuclear ribonucleoprotein A1)
- HNRNPDL (heterogeneous nuclear ribonucleoprotein D like)
- HSPA8 (heat shock protein family A (Hsp70) member 8)
- IMPA1 (inositol monophosphatase 1)
- KCNN4 (potassium calcium-activated channel subfamily N member 4)
- KDM3A (lysine demethylase 3A)
- KRT14 (keratin 14)
- KRT19 (keratin 19)
- LDLR (low density lipoprotein receptor)
- MARCKS (myristoylated alanine rich protein kinase C substrate)
- METTL3 (methyltransferase 3, N6-adenosine-methyltransferase complex catalytic subunit)
- MKNK2 (MAPK interacting serine/threonine kinase 2)
- MRPS30 (mitochondrial ribosomal protein S30)
- MTERF3 (mitochondrial transcription termination factor 3)
- NOL11 (nucleolar protein 11)
- NOP56 (NOP56 ribonucleoprotein)
- NUP85 (nucleoporin 85)
- PARP2 (poly(ADP-ribose) polymerase 2)
- PCNA (proliferating cell nuclear antigen)
- PTPRE (protein tyrosine phosphatase receptor type E)
- RBM34 (RNA binding motif protein 34)
- RBM39 (RNA binding motif protein 39)
- RGS2 (regulator of G protein signaling 2)
- RIN2 (Ras and Rab interactor 2)
- RPL10 (ribosomal protein L10)
- S100A10 (S100 calcium binding protein A10)
- SDC4 (syndecan 4)
- SFN (stratifin)
- SLC12A2 (solute carrier family 12 member 2)
- SLC38A2 (solute carrier family 38 member 2)
- SLC5A3 (solute carrier family 5 member 3)
- SLCO4A1 (solute carrier organic anion transporter family member 4A1)
- SOX4 (SRY-box transcription factor 4)
- SOX9 (SRY-box transcription factor 9)
- SPRY2 (sprouty RTK signaling antagonist 2)
- TCN1 (transcobalamin 1)
- TLE1 (TLE family member 1, transcriptional corepressor)
- TM4SF1 (transmembrane 4 L six family member 1)
- TXLNA (taxilin alpha)
- TXNDC9 (thioredoxin domain containing 9)
- USP22 (ubiquitin specific peptidase 22)
- VGLL4 (vestigial like family member 4)
- WDR6 (WD repeat domain 6)
- WSB1 (WD repeat and SOCS box containing 1)
- ZFP36L2 (ZFP36 like 2 zinc finger CCCH-type)
- ZNF266 (zinc finger protein 266)
